# RORA

Organism: Homo sapiens
Source: Harmonizome dataset LINCS L1000 CMAP CRISPR Knockout Consensus Signatures
Set type: gene perturbation
Association: gene-gene associations by differential expression of gene A following perturbation of gene B
Measurement: gene expression by L1000 assay

RAR-related orphan receptor A. The protein encoded by this gene is a member of the NR1 subfamily of nuclear hormone receptors. It can bind as a monomer or as a homodimer to hormone response elements upstream of several genes to enhance the expression of those genes. The encoded protein has been shown to interact with NM23-2, a nucleoside diphosphate kinase involved in organogenesis and differentiation, as well as with NM23-1, the product of a tumor metastasis suppressor candidate gene. Also, it has been shown to aid in the transcriptional regulation of some genes involved in circadian rhythm. Four transcript variants encoding different isoforms have been described for this gene. [provided by RefSeq, Feb 2014] (NCBI Entrez Gene Database, 6095)

Increased expression (250):
CASP10, DLK1, MGP, ARID4A, ALCAM, IFI6, PHLDA1, ADD3, SCG5, AGR2, AZGP1, PROM1, APOD, CYP1B1, FRZB, OLFM4, SPAG16, TSPAN13, VCAN, TSPYL5, NPY1R, ICAM2, ADO, LCN2, ZBTB20,
SCUBE2, AQP1, SIRT3, MMP7, NOTCH2NLA, EIF5A, MDK, ESR1, LGALS1, ALOX5, CEACAM6, MSMB, MAGED1, NPIPB3, PDLIM5, EDNRA, BGN, ZNF587, TFF3, NIBAN1, SORL1, FGFR3, PTP4A3, RNASE1, COL14A1,
EPCAM, DPYSL3, RAMP1, THBS4, FGF13, TFPI2, ATP8B1, ADGRG2, AEBP1, LDLRAD4, HOPX, PENK, HBB, CHRDL1, NTRK2, PNMA8A, MX1, LEF1, TNNT1, THBS1, GREB1, GUCY1A1, SSPN, CLGN, STK39,
MAGED2, TMEM63A, GALNT7, RPS4Y1, S100P, MATN2, BARD1, ENPP4, ZNF721, LYPD1, SFRP4, BHLHE41, TTC39A, ISLR, ZNF160, GOLGA8H, PLAAT3, ATP1A2, ADIRF, SYT1, MFAP2, CEACAM5, IFITM1, ISG15, ALDH1A2,
COL2A1, CASP2, RNF144A, QPRT, HAUS2, KRT19, HERC5, AZF1, MXRA5, KCNJ16, SRPX, C1orf54, RAPGEF5, G3BP2, PDGFC, FABP4, TARP, TMT1A, ABAT, CYP51A1, SCN3A, SCGB2A2, ATP5ME, SERINC5, NAMPT,
DLG5, CSAD, NFAT5, DEGS1, CCND2, GDF15, SPON2, PELI1, STEAP1, LY75, COMP, SPINK1, FBXW12, PBX1, TRIM14, MT1M, SCRG1, TRIM8, GUSB, MYBPC1, ARHGAP6, ELN, PTPRN2, SUCO, HS3ST1,
SPINK2, SLC39A8, BIN1, LSM5, ZNF217, PIP, MAMLD1, TSPAN8, ARL4A, ARMCX6, IRF7, MT1X, COX7B, DCLK1, E2F3, FBLN2, CFD, ASCL1, ASRGL1, LHFPL6, PHF20, NEFH, ZNF611, KIF3A, PTPRD,
HELLS, OAS2, CCN2, COL10A1, BCHE, CBR3, ECM1, CYBA, EEF1A2, CTSD, EIF1AY, HTRA1, IGF1, CLEC11A, QPCT, MEG3, VWF, COX7A1, NPY, ADAM9, CDH2, COL1A2, GAD1, SPON1, ARMCX3,
ANO1, MAP9, CD300A, TSNAX, KLK2, FGFR1, MAP1B, NKX2-2, OAS3, SEMA5A, ZNF329, LOC283683, GARRE1, ENPP1, AREG, MYH10, TIMP1, PLA2G12A, SLC30A1, TMEM41B, BPHL, NCF2, CLDN3, VAMP8, PTPN13,
SELPLG, ZNF652, SLC15A2, FN1, MAGEB2, PLAAT4, FAM107A, CYP4B1, HMGCS1, G0S2, BAD, FEZ1, METTL5, RTN3, DHDDS, ZNF423, TUBA1A, NUP58, KLF10, MAPT, TMC5, MSLN, GTF2H2B, LAMP1, TMSB15A

Decreased expression (250):
CXCL9, CHEK2, CA2, CXCL13, CXCL10, ADAMDEC1, CITED2, S100A2, SLC16A1, KRT16, ZDHHC6, KRT6A, SPRR1B, CSRP3, SPRR1A, DUSP2, SPRR3, TAGLN2, S100A7, PI3, BSG, IL32, NDRG1, AKR1B10, KRT17,
LYPD3, KLF9, SDC2, TIMM22, H1-0, SNRPB, KRT14, GBP2, SNX11, RAI14, TRIM29, PFKL, CARMIL1, KRT6B, IFRD2, RHCG, CADM1, RAD23B, PTPRM, ASPH, ALDH3A2, BTG3, TNC, TFRC, MMP12,
CLTB, PLS3, SPRR2B, SLCO4A1, CMAHP, IVNS1ABP, ENPP2, RAB5C, S100A10, ADAMTS5, IL1B, CYB5A, MMP9, SERPINB4, ETHE1, SPINK5, RRP12, TPM4, YIPF5, AURKB, IRF8, REEP5, SRSF1, STOM, DLG1,
FBL, NMD3, XRCC6, TPI1, SIK1, ELL2, PLOD2, CD2, NNT, CLPTM1, IMPA2, PERP, SERPINB2, PPL, LYZ, EHBP1, ZFAND5, STUB1, NPM1, L1CAM, CTNNA1, CLCA4, KLF4, RNF130, CHGB,
TYMP, FSTL3, MICALL1, YME1L1, PRMT1, NCK1, MDFIC, LGALS2, MPZL2, PIP5K1A, CALML3, ABLIM1, EPAS1, PREPL, CD177, DNM1L, IDO1, PLEK2, SFRP1, SMPDL3A, KANK1, DRAM1, P3H2, ACTN4, CGGBP1,
BCL11A, MAT2B, CLIC4, BASP1, CTSC, MCM5, IL2RB, HACD3, PEX2, PSMD6, NT5DC2, GPX3, CUL1, EPB41L4B, GET3, SH3BP4, NSFL1C, CNBP, PLEK, PHB2, DSP, CHST2, DUSP1, GCK, RAB32,
JUNB, RBKS, S100A9, MXI1, CLPX, PUM3, IDE, PPP5C, CCT4, KYNU, DNAJA1, TUBB2A, IDH3A, SGPP1, ALPL, TMEM45A, STC1, AP2M1, TXN, LOX, CXADR, PPP1R15A, BMAL2, CD14, LCP2,
LMAN1, ELP1, KPNA4, TUBB4B, POLRMT, SLC38A1, ADAMTS1, GOT1, STMN2, PFN2, SELENOT, PHF10, GPI, STAT1, PLVAP, ARF3, KCNAB2, CD59, TGFBI, SLC38A2, STAP2, HOOK2, DSG3, ASCC2, RALB,
CYP11A1, PAM, COL4A2, VLDLR, MLF2, HACD1, FGFBP1, COPS2, GARS1, TNS3, PCNA, ABCF2, PCK1, U2AF1, TCP1, GNAS, EIF3D, HARS1, STAM, S100A8, IGSF3, SFN, IL1RN, SET, MRPS2,
P2RY2, PNRC1, TRMT1, TMEM230, RPL10, AKR1B1, ALDOA, TRAF1, IL17RA, TARS1, SLC7A1, IRF1, CRLF1, SCO2, PCBP4, CD8A, TNIP1, HDHD5, BMP2, AVPI1, DNAJB6, CBX6, SINHCAF, SLC23A2, SRSF7

Link: https://ncbi.nlm.nih.gov/gene/6095
